Gene list: Bithionol
Species: Homo sapiens
Database: Enrichr library LINCS L1000 Chem Pert Consensus Sigs
Set type: genes differentially expressed after treatment with a drug or compound
Resource: https://maayanlab.cloud/sigcom-lincs/#/Download

Up-regulated or higher (235):
RARRES1 CEBPG DDIT4 DDIT3 TCEA1 SINHCAF RPS4Y1 PHLDA2 CTBS SEC24D BHLHE41 IBTK CD55 MTHFD2 FNDC3A SLC2A10 PBX1 EPS8 AHCYL1 CBLB EIF3H OARD1 EIF2S2 EIF4B CXCL5
TSC22D1 INSIG1 UBB WIPI1 FXR1 ZNF91 PDK4 ARPC3 BET1 GDF15 ASNS CREB3L2 CLDN3 CDKN1A ELL2 ARCN1 HSPA6 PLPP3 XBP1 NEU1 TTC17 MAGED2 DHRS3 PNRC1 SOS2
IFRD1 BCL2L13 KCNN4 GRB10 APOD CXCL2 ADAMTS1 UFM1 MAFF IL7R GTF2IRD1 ZFAND1 SLC3A2 CHN2 SLC38A1 TFPI CCNG2 TNPO1 PMP22 NUPR1 FOXJ3 PYCR1 COL9A2 ZMIZ1 PSAP
MNT CLTC ZHX2 EEF1D DNAJB9 SPRED2 HERPUD1 ATP2B1 COMT HSPA13 IER3 INHBE TBC1D15 PUF60 DNAJC12 S100P CLDN4 KRT7 MBNL2 SEL1L3 CBS C5AR1 CCPG1 STYXL1 RSL24D1
GOLGB1 TGFBR2 JUND GFPT1 SLC7A1 KDM5D FBN2 TXNRD1 PPP1R15A APOLD1 GOLT1B S100A11 BCL2A1 DLK1 GABRP CHAC1 UPP1 CSNK2B DNAJC10 EIF1AY SQSTM1 VEGFA MGLL PRSS8 LETMD1
GMDS CAST LRRC8D MYC EIF4EBP1 PDGFD SH3GLB1 BCAT1 RELB PDE4DIP LARP6 PLBD1 CDKN1B NAMPT CLDN7 TPCN1 PHGDH CXCL8 NPC1 KYAT3 PMAIP1 SGCE TMEM39A MAP2K5 ALCAM
GULP1 SHMT2 PTX3 ATF3 KDELR3 PLXNB2 CHIC2 PSPH TAX1BP1 YIPF3 COPA NT5E MAPKAPK5 PLPP2 ARHGEF2 RPS6KA2 CAPN6 COL9A3 ERP29 EREG GTPBP2 PTPN12 NOP53 BAZ2B TSC22D3
PSAT1 KYNU TRIB3 PCK2 FXYD5 HMGA1 SLC7A11 MAP1LC3B COG5 AGTR1 SLC1A5 SLC16A6 TCF25 SLC12A2 SELE CYP1B1 BASP1 TFF3 SELENOF GALNT7 BTG1 SEC31A LXN TM4SF1 SPART
RCN1 CXCL3 MOCOS TNKS2 AGR2 ATF4 ICAM1 TGIF1 IGF2BP3 STC2 HBP1 NES GADD45A PHLDA1 CTH ACVR1 HMOX1 MCOLN1 CFD HDDC2 SEL1L RIPK2 MED8 VEGFC SLC1A4
CCNB1IP1 ZSCAN18 IGF2R CEMIP XPOT CEP57 GATAD1 ABCC3 TFF1 KIAA0753

Down-regulated or lower (245):
ABHD2, ADGRA3, AHNAK2, AKAP7, ALDH3B2, APOL1, ARHGEF3, ARPC5L, ASF1A, ASF1B, ASRGL1, ATP6V0E2, BCHE, BICD2, BTBD3, C3, CA12, CA2, CADM1, CCL2, CCNA2, CCNB1, CCND3, CCNE1, CCNF,
CDC25A, CDC6, CDC7, CDCA4, CDK1, CFAP20, CHI3L1, CHP1, CILP, CKB, CKS2, CLCA2, CLEC2B, CLP1, COL7A1, CP, CTSV, CXCL10, CXCL14, CXCL9, CYP4B1, DBI, DEFB1, DEGS1, DIO1,
DLGAP5, DMD, DNAJA1, DNAJC9, DOLK, DTL, EIF5B, EMP2, ESR1, ESRP2, EXOSC4, FAM3C, FANCI, FASTKD5, FBXW7, FEN1, FERMT1, FGFR3, FRZB, FXYD3, GALNT11, GCH1, GEMIN4, GINS1, GINS2,
GJA1, GNAS, GPNMB, GRWD1, GSPT2, GSTA1, GSTM3, GUCY1A1, GYS1, HACD3, HELLS, HERC5, HIGD1A, HMGN3, HMOX2, HOXC6, HP, HPGD, HSDL2, HSPA14, HSPA2, IDH2, IDH3A, IFI27, IFI44,
IFI44L, IFI6, IFIT1, IMP3, IMPA2, ISCA1, ISG15, KCNS3, KIF20A, KPNA2, KRR1, KRT16, KRT5, KRT6A, LAMP3, LCMT2, LDHA, LIG1, LUM, MAF, MCM10, MCM3, MCM4, MCM6, MECOM,
MFAP3L, MFAP4, MRPL16, MRPS12, MSH6, MSRB1, MX1, MXRA5, MXRA7, MYBL2, MYD88, MYH10, NAA15, NAE1, NAT1, NFATC3, NLRP2, NOP56, NPTX2, NUDT1, NUP62, OAS3, OIP5, OLFM1, ORM1,
PAFAH1B3, PBK, PCNA, PDZD2, PGAM1, PHTF2, PI3, PIN1, POLE2, POLR2L, POP5, PPIF, PPP2R1B, PRC1, PRKCB, PTGER3, PTGER4, PTHLH, RAB5IF, RADX, RANBP6, RCN2, REEP1, RFC5, RHOB,
RRM2, RSAD2, RUFY3, RUNX1, RXYLT1, S100A2, S100A8, SAC3D1, SCGB2A1, SCO2, SDC1, SERPINA1, SERPINB9, SGK1, SHROOM2, SIVA1, SKP2, SLBP, SLC20A1, SLC25A44, SLC26A2, SLC2A5, SLC6A8, SLC9A6, SNRNP25,
SPON1, SPRR1A, SPRR1B, ST6GAL1, STARD7, SUB1, TAP1, TARDBP, TCF4, TCFL5, TEX2, TFDP1, TFRC, THAP12, TIMM8B, TK1, TM7SF2, TMEM14A, TMEM164, TMEM97, TMPO, TMSB15A, TNFSF10, TOB1, TRIAP1,
TRIM14, TSPAN13, TSPAN7, TSPYL4, TUBA4A, TUBB4B, TUBB6, TUBG1, TXNDC9, TYW2, UBAC1, UBE2G2, UBR7, UCP2, UTP3, VDAC3, VRK1, VSNL1, ZC3HAV1, ZWINT
